MYC KD HUMAN GSE5823 CREEDSID GENE 2206 DOWN
Homo sapiens, ChEA3 benchmark signatures

Content: genes that go down after a single transcription factor is knocked out, knocked down or overexpressed (GEO study)

Genes (365):
AACS, ABHD6, ABI1, ACSBG1, ACTL10, ADAM1A, ADAM21, ADAM32, ADGRG3, ADTRP, AFG3L1P, ALDH16A1, ALDH1B1, ALG10, ALKBH1, ALPK2, AMZ2P1, ANKRD20A3P, APOL6, ASAH2B, ASB11, ASB17, ATAD3B, ATAD3C, ATP2A1,
ATP2B1-AS1, ATP5F1C, ATP6V1E2, ATRN, AVP, AVPR1A, B4GALNT4, BATF, BEND4, BEST4, BOLL, BRICD5, BRSK1, BTBD16, BTK, C20orf204, C8A, CABLES2, CABYR, CACNA2D4, CAMKK1, CANT1, CASP3, CATSPER1, CCDC185,
CCDC24, CCDC3, CCNA1, CCNG2, CCNT1, CD200R1, CDK18, CDK5RAP1, CDKN1B, CEACAM7, CELA2A, CFAP53, CFAP58, CFH, CFHR2, CILP2, CLEC12A, CLTB, CMKLR1, CNBD1, CNDP1, COQ4, CORO6, CRADD, CRYZL1,
CSRP2, CYP11B1, CYP2F1, CYTOR, DAO, DEFB106A, DEPDC7, DERA, DHDH, DHRS12, DNAH11, DNAJC5G, DSCC1, DUSP23, DXO, DYSF, ECM1, EFR3B, EGF, EGR3, EIF6, ELSPBP1, EMC7, ERCC6L2, ESPL1,
ESX1, EVL, EXOSC9, FAM223A, FAM24A, FAM27E3, FAM3A, FAM3D, FAM86B1, FBRS, FBXL5, FBXO39, FCN2, FDFT1, FDXR, FHL1, FHOD3, FITM1, FLRT3, FRAT2, FTSJ3, GAL3ST2, GAPT, GDPD5, GLYCTK-AS1,
GNL3, GNRH2, GPRC6A, GRIK1-AS2, GSC2, GUSBP4, H4C1, HERC2, HIP1R, HLA-DRB1, HMG20A, HOXD4, HYMAI, IER5L, IGFL2, IGHM, IGIP, IL1A, INHBC, IRF2BP1, ISLR2, KCND3, KCNK4, KCNK9, KLC1,
KLHL10, KLK14, KLK8, KRABD2, KRT10, KTI12, LACTB, LEP, LGALS8-AS1, LGI3, LINC00205, LINC00427, LINC00597, LINC00641, LINC00668, LINC00839, LINC01094, LINC01101, LINC01312, LIPH, LMAN1L, LRRC2-AS1, LSM11, MAGEB18, MAT2B,
MC4R, MED27, MMP21, MND1, MPP4, MRE11, MRM1, MRPL45P2, MRPL51, MRPS7, MSMB, MSR1, MSTO1, MTCH1, MUC5B, MXRA5, MYH13, NAF1, NDUFAF7, NEFM, NEURL1B, NEXN, NHERF2, NLRP11, NLRP5,
NLRP6, NMB, NMUR1, NPAP1, NPAS2, NPHP1, NPIPB3, NPY5R, NRXN2, NSUN5P2, NT5C1A, NUDCD1, NUDCD2, NUDT9P1, OASL, ODF4, OOEP, P2RX6, PABIR3, PAQR4, PAQR8, PART1, PCAT6, PCDHGB7, PCSK4,
PDCD4-AS1, PER2, PIGY, PKDREJ, PLA2G7, PLCD4, PLG, PLVAP, PNPLA1, POC5, POLM, PPP2R2C, PRAMEF12, PRMT1, PROZ, PRR22, PRRT2, PRTFDC1, PTCD1, PXK, RAB42, RALGAPA1, RAMAC, RAX2, RBBP6,
RBP4, RBP5, RCC1, RDH10, RETREG3, RFX2, RGL2, RIPOR3, RORC, RPS27, RPS6KC1, RTEL1, RTP3, SAP130, SCARB1, SCGB2B2, SCGB3A1, SCIN, SCN1B, SENP8, SERPINB11, SERPINB12, SERPINB3, SGCA, SGIP1,
SGK3, SH3BGRL2, SHISA9, SIX3, SLC13A5, SLC15A1, SLC17A6, SLC22A12, SLC25A47, SLC46A1, SLC4A1, SLC5A7, SLC66A3, SLFN11, SMCR5, SMKR1, SNX18, SPATA12, SPATA13, SPATA17, SPATS2L, SPEM1, SPINK4, SPRR1A, SPTBN5,
SQOR, SRSF12, ST7-AS2, STRN, SULT1A2, TAF1L, TAF9B, TAL2, TBX5, TENT5D, THAP1, TIMD4, TKTL2, TLX3, TM2D3, TMC2, TMEM106A, TMEM154, TMEM163, TMEM196, TMEM198, TMEM255B, TMEM68, TMEM79, TOGARAM2,
TPM1, TRAF3, TRAM2-AS1, TRAPPC5, TRIM62, TRIM63, TRIML2, TSC22D1-AS1, TSSK3, TTLL12, TTYH2, UBASH3A, UBE2J1, UEVLD, UQCRQ, VCAN, WBP2NL, WDFY3-AS2, WDR53, WDR64, WDR73, WFDC21P, WNT10B, WNT2, WNT9A,
WWC2-AS2, XKR4, YWHAB, ZCWPW2, ZDHHC11, ZNF333, ZNF430, ZNF510, ZNF541, ZNF567, ZNF687, ZNF703, ZNF99, ZSWIM7, ZXDA
